Organism: Homo sapiens
Source: Enrichr library Gene Perturbations from GEO
Set type: genes differentially expressed after knockdown, knockout, mutation or overexpression of the named gene
Resource: http://www.ncbi.nlm.nih.gov/geo/

Up-regulated or higher (304):
ABHD14B, ACSL4, ADAMTSL5, ADGRF4, ADORA1, ADPRM, ADPRS, AFP, ALPK2, AMPD1, ANGPTL3, ANKRD30A, ANO3, ANXA13, APOA2, AQP12A, AQP3, AQP7, ARHGDIB, ARHGDIG, ARL11, ART4, ASB5, ASCL1, ASIC5,
AUNIP, B2M, BIRC7, BMERB1, BST2, BTNL3, C10orf67, C12orf71, C20orf144, CA11, CABLES1, CALML5, CAMLG, CASTOR1, CCL2, CCL23, CCL5, CCL7, CCR6, CD1A, CD22, CD40LG, CD48, CD69, CDH26,
CEACAM1, CEMIP, CENPQ, CFAP95, CFHR1, CFHR5, CH25H, CIMIP5, CLDN8, CLSTN3, CNR1, CNTN4, CPNE9, CRB3, CREG2, CRX, CSH1, CT83, CTSO, CXCL11, CXCL13, CXCL8, CXCL9, CXCR2, DAPK2,
DCAF8L1, DDTL, DDX60, DES, DHFR2, DMP1, DMRT3, DPPA2, DPPA4, DRD1, DRD2, DSG1, DUSP10, DUSP13B, DUSP2, EFNA1, ELL, EMP3, EPYC, EREG, ETV4, F7, FAH, FBLN1, FBXO40,
FCRL5, FDCSP, FEZF2, FHDC1, FMO2, FMOD, FOLH1B, FRG1, FSD1, FSTL3, FURIN, GAS8-AS1, GCM2, GCSH, GFOD1, GGT5, GH1, GLI1, GOLGA6L22, GOLT1A, GPR119, GPR150, GPR171, GSDMC, GSTA1,
GSTM1, GSTO1, GSTT2, GUCA1B, HCAR2, HDAC2, HDAC5, HELZ2, HGF, HOXA2, HPS6, HRH4, HRNR, HSD17B7, HTN1, IAPP, ICAM4, IFI44, IFIT1, IFIT3, IGFBPL1, IGFL2, IL17RC, IL20, IMPG2,
IRF9, JAZF1, JUN, JUNB, KIF5C, KLHDC9, KLK6, KRT10-AS1, KRT14, KRT76, KRTAP10-11, KRTAP19-3, KRTAP19-8, KRTAP4-12, KRTAP4-5, LINC02903, LOC728819, LRFN3, LRRC19, LRRC7, LYPD3, LYPD8, MAPK10, MAPK4, MBP,
MDGA1, MEIG1, MFAP2, MICOS13, MKNK2, MMP1, MMP13, MMRN1, MT1A, MT3, MYCT1, MZB1, N4BP3, NACA2, NANOG, NDUFC2, NECAB2, NEGR1, NFE2L3, NKX2-4, NMB, NME3, NME5, NMUR2, NPFFR1,
NUDT13, OASL, OR7E85P, OTOS, PAIP2B, PCDH11X, PDCD4, PDCL2, PER1, PF4V1, PGAM1, PIH1D2, PLPP3, PLXNA2, PMAIP1, PMCH, PPY, PRB4, PRM2, PRR16, PRR30, PSG6, PTCHD3, PTGES, PTH,
PTN, RABAC1, RAET1L, RASGRP1, RASSF6, RBM38, RCVRN, RETNLB, RFPL3, RHOB, RHOG, ROPN1, ROPN1B, RPL19, RPL41, RRP7A, RXFP1, SBF1, SCD, SCG2, SERHL2, SH3GL1, SIGLEC5, SIK1, SORD,
SPAG4, SPATA31G1, SPEM2, SPIRE2, SPRR2B, SSNA1, STAP2, SUV39H1, SYCP2L, SYNGR3, TCEAL7, TCIM, THEM5, TIGD4, TM4SF20, TMC7, TMEM143, TMEM161A, TMEM236, TMEM95, TPRG1L, TPSD1, TRHR, TRIB2, TRIM21,
TRIM22, TRIM34, TRIM47, TRIM48, TRIML1, TRIML2, TSHZ3, TSPAN19, TSSK3, UBC, UBQLN3, UQCRH, WDR49, WDR77, ZFP42, ZFTRAF1, ZNF175, ZNF202, ZNF221, ZNF225, ZNF470, ZNF486, ZNF578, ZNF655, ZNF660,
ZNF676, ZNF705A, ZNF705D, ZNF883

Down-regulated or lower (296):
KRT23, PLAC9, CCNL1, NANOS3, PMP22, MEIS3, ADAMTSL3, XCR1, KRTAP5-1, MAP3K15, TFPI, LCT, KRTAP10-1, SYT1, CPOX, CNKSR2, AKAP3, LCE3C, SOX2, CSH2, ITPKB, TMEM176A, ZNF208, VSIG2, LINC01587,
TMEM132E-DT, TFEB, PIGX, CEP112, LYG1, C4orf46, HES3, CLPSL2, UHMK1, CXCL3, GPD1, ZNF141, CD300C, FPR2, ZNF100, ZP4, KRT1, RLN1, CCL11, SEZ6, CFAP100, CDSN, ASPHD2, ZNF254, GSTA3,
CD300LF, CPLANE1, GADL1, C11orf87, MARCHF11, TIFA, ACSL5, HOXD10, LSP1, CPLX3, DCSTAMP, MBNL3, KRT73, PCDHB7, IL36RN, LRRC4, EXTL1, ZNF675, C1QTNF9, CCZ1, NPPA, FGFR1OP2, PCDHB14, SH3TC1, OLFM4,
ANKFN1, KRTAP15-1, IGFL4, ZNF132, FGF8, TMEM98, TP53INP1, ADAM30, VENTX, TGM5, CNGB1, REC8, XIRP2, FIGN, GSTM5, KRTAP27-1, S100B, PLAAT4, AMDHD1, EFEMP2, OTUD6B, GPR37, DAPL1, CPEB4, THPO,
OGN, GABARAPL1, HEY1, PGPEP1L, TCTN2, TAC4, APOOL, ACTL7B, IRX1, RBM43, SPRN, FFAR4, CCL1, KRT33B, CSN2, GLYATL2, POM121C, DDX4, JAKMIP1, GKN1, HOGA1, LCE2D, CALML4, SOX5, S100A4,
NEXMIF, FCN2, APOA1, PRR25, SAGE1, PGF, BCO2, ZNRF4, CDHR4, ZNF257, ZNF17, IL25, RCSD1, HTN3, KRTAP4-2, NUP62CL, SCTR, NLK, KRT37, PCP4, MAP2K4, EFCAB12, KATNBL1, ASB4, CNTN5,
PCDHB12, TMEM74, POMZP3, PVRIG, ZNF671, ATF3, HYAL4, CSTA, KRT82, PTGDR, PHOX2B, KLB, KDR, BTNL8, MPPED2, CST6, ZNF488, SCYL1, GRAMD2A, CCDC42, ERAP2, ELOA3P, TEKT1, STUM, ANKRD42,
GALP, NPS, DMRTA2, CPA6, PCDHB13, DCAF4L2, PRDM5, CSRP2, CDK11A, GPR61, ATP13A5, KRTAP24-1, BEST4, CCNB3, DHDH, ERP27, ECM1, HCN3, HKDC1, FGF19, PRPS1L1, UBA7, MAP3K19, ISX, KRTAP21-2,
RAMP2, PTEN, KPRP, MT1E, HOXB9, CD1E, TNNT2, KRT74, CALCA, SHISA3, ACSBG1, DMBT1, CIMAP1B, STOX2, IL17B, FEV, STH, PCDHB5, ULBP1, CCDC110, CNTNAP4, DAPP1, BCL2, ELFN2, ZNF714,
ANKRD45, ANTXR2, PABIR1, KRTAP19-2, SNX33, MMP16, EPHX4, LRRCC1, CRYBG3, GRB14, CAMK1G, PRAMEF2, CLSTN2, SYCP2, TIGIT, WFDC13, HOXB1, AGA, C10orf53, TEX15, KRTAP9-9, MTCL3, TNP1, KRT25, PYDC1,
GALNT5, NKAIN4, ZNF444, CCL3, CHI3L2, SPRR2F, PHOX2A, OTOP2, ZNF480, SRL, FASTKD3, CAVIN2, MATN4, WFDC12, ANKS4B, IQCF1, MT1H, SPATA18, GLUD1, BRS3, PTGS1, MXRA5, ANXA1, KRTAP5-10, CEACAM5,
EDDM3A, SPACA3, ROPN1L, KRTAP1-5, MC4R, TCHHL1, TEX44, SNX20, SPI1, VSIR, SGSM1, AKAP9, PIGR, MOS, TKTL1, PLAC4, OLFML2A, RUNX3, SHE, CEACAM16, CST5

Gene list: SCYL1 knockdown human GSE57646 sample 1963
Study: GSE57646
